# LJP006 MCF10A 24H-XMD-1150-10

Organism: Homo sapiens
Source: Enrichr library LINCS L1000 Chem Pert
Set type: genes differentially expressed after treatment with a drug or compound
Resource: https://clue.io/

Up-regulated or higher (167):
A2M, ABCC5, ADGRG2, ADIRF, AGL, AKR1C3, ALDH2, ALDOC, ANO10, ARMCX2, ASMTL, ATP1B1, ATP2B1, BBLN, BNIP3L, BTG1, BTG2, C14orf132, CAPN1, CCDC85B, CCNG2, CCPG1, CD36, CD55, CD99,
CDR2L, CEMIP2, CFB, CIRBP, CLDN10, CLIC5, COL4A5, COX7A1, CPE, CREB1, CYBA, CYFIP2, DAG1, DCN, DHCR24, DNAJC6, DUSP10, DUSP4, EEF1A2, EFNA1, ELOB, ELOVL5, ENAH, ENO2, ENPP4,
EZR, FABP4, FADS1, FADS2, FADS3, FAM117A, FAM50A, FKBP1B, FTH1, FYN, G6PD, GLRX, GM2A, GPR137B, GPRC5A, GPX4, GSN, GSTM3, GSTZ1, H1-2, H2AC25, H2AC6, H2BC12, H2BC5, H3C10,
HBP1, HLA-DQA1, HLA-E, HMOX1, HOXD1, HSD17B4, ID1, IFI27, IFI6, ISG15, JAK1, JUP, KIF2C, KLHL24, LAGE3, LAMP2, LDOC1, LGMN, LIMCH1, LMO2, LTBP3, LXN, MAGED1, MAGED2, MAN2B1,
MAPT, MARCHF2, METRN, MSMO1, MUC1, MYO1D, MYO6, NEBL, NEU1, NQO1, NR4A2, NR4A3, NXN, ORAI3, OSBPL10, P4HA2, P4HTM, PBX1, PBXIP1, PCCB, PCYOX1, PEG10, PIK3C2B, PIK3R3, PLA2G15,
PLAAT3, PLD3, PLXNA3, PRAF2, PRDX2, PRKAR2B, PSAP, PTGS1, PTPRD, RARRES1, RASSF2, ROGDI, RTL8C, RTN3, S100A4, SAT1, SC5D, SELENBP1, SELENOP, SH3BGRL, SLC25A4, SLC2A1, SLC6A8, SPON1, SPTSSA,
SQSTM1, SRGN, STXBP1, SULF1, SYNGR2, TBC1D9, TM7SF2, TPST2, TRIM8, TSC22D3, TUBA1A, UCP2, USP9X, VAT1, WIPI1, YPEL5, ZFP36

Down-regulated or lower (189):
LMNB1, FOXM1, DOCK10, OIP5, DTL, LSM5, NIBAN1, NUP62, TOP2A, TDP1, HMMR, WEE1, HJURP, FEN1, ANXA1, GTSE1, SKP2, CDC45, MYBL2, SPDL1, BATF3, SLC1A3, NEMP1, SHCBP1, AURKA,
RACGAP1, CDC25B, SET, NUSAP1, FAS, NETO2, CENPU, FAM216A, COL4A2, PFAS, PDSS1, TRIP13, CSE1L, ANP32E, CEACAM1, RPP25, USP1, TSPAN4, DONSON, SLC39A8, HOXB7, CDC7, FANCI, MICALL1, KIF23,
GINS3, PARP2, CCNA2, GPR171, GBP1, EXOSC2, XBP1, CENPF, CDC6, SPATS2L, ZWILCH, HSPH1, DMD, TPX2, WARS1, KIF15, PBK, AQP3, MAD2L1, CDK1, RAD51, EMG1, TRBC1, CEACAM5, NUP50,
RRS1, TIPIN, CCNB2, PSMB8, PRC1, CENPA, CD69, MCM6, MCM4, AKAP7, KIF4A, EZH2, POLE2, CSTA, SKA1, STMN1, PYCR1, TMPO, CXCL8, BRCA1, IARS1, TTK, SRM, LIG1, PCLAF,
FKBP11, IFRD2, PRIM1, IL1RN, PRPS2, ITK, TACC3, TYMS, MCM5, MCM2, CDC25A, LY6D, ZWINT, LOC388796, SERPINB2, RRM2, SNX10, NEK2, FABP5, PPIF, SLC7A1, GINS1, SUV39H1, SMC2, UBE2C,
CDCA3, FOSL1, EXO1, KIF20A, HMGB2, CEACAM6, BIRC5, GINS2, SMAGP, MCM10, IGF2BP3, YEATS4, TMEM97, DBF4, CCNB1IP1, MELK, PLK4, ALDH1A3, MCM7, DDX39A, SRSF7, MKI67, RFC5, VRK1, UBR7,
PLAC8, RAD51AP1, KRT5, ANP32B, BDH1, CHEK2, IGHM, DLGAP5, MTHFD1, GALNT12, IL1B, CENPN, CXCL5, KIF18B, ENO1, CEP55, NOP16, ESPL1, TSR1, SPC25, SPRY2, NCAPG, KIF14, RFC3, BUB1,
HMGA2, AURKB, NDC80, ASPM, CXCL3, SMC4, DCK, SFRP1, PLK1, APOBEC3B, CACYBP, HOXC6, CKS1B, KIF11
